Organism: Homo sapiens
Source: Harmonizome dataset LINCS L1000 CMAP Chemical Perturbation Consensus Signatures
Set type: small molecule perturbation
Association: gene-small molecule associations by differential expression of gene following small molecule perturbation
Measurement: gene expression by L1000 assay

Increased expression (9):
- NFKBIB (NFKB inhibitor beta)
- CANT1 (calcium activated nucleotidase 1)
- UBQLN2 (ubiquilin 2)
- NOS3 (nitric oxide synthase 3)
- HMG20B (high mobility group 20B)
- RPS4Y1 (ribosomal protein S4 Y-linked 1)
- ZMYM2 (zinc finger MYM-type containing 2)
- ACOXL (acyl-CoA oxidase like)
- CSK (C-terminal Src kinase)

Decreased expression (6):
- NR3C1 (nuclear receptor subfamily 3 group C member 1)
- INE1 (inactivation escape 1)
- GABRR2 (gamma-aminobutyric acid type A receptor subunit rho2)
- CDC42 (cell division cycle 42)
- MRPS16 (mitochondrial ribosomal protein S16)
- MT4 (metallothionein 4)

Gene list: tridihexethyl
